doxorubicin, 2xEC50, 1 d 31703 human GSE6930 sample 3263
Homo sapiens, Enrichr library Drug Perturbations from GEO

Study: GSE6930
Set type: genes differentially expressed after treatment with a drug or compound
Resource: http://www.ncbi.nlm.nih.gov/geo/

Up-regulated or higher (296):
ACTR10, ADM, AKAP12, ALDH9A1, AMIGO2, ANXA1, ANXA2, APOBEC3B, ARF3, ARFGAP2, ARHGAP29, ARMCX2, ARMCX6, ATP1A1, ATP1B3, ATP5F1E, ATP5IF1, ATP5ME, ATP5MG, ATP5MJ, ATP5PB, ATP5PD, ATP5PF, ATP6V1D, ATP6V1E1,
AURKAIP1, BLCAP, BOLA2, BZW2, C5orf15, CASP7, CCDC90B, CCNI, CDIPT, CDK2AP1, CEBPB, CEBPZ, CENPU, CES1, CFL1, CHCHD7, CHSY1, CIRBP, CKB, CKS1B, COL1A2, COPS3, COX6A1, COX6C, COX7A2,
COXFA4, CRY1, CSRP2, CTNNAL1, CXADR, CYB5R3, CYCS, DBI, DBNDD2, DDIT3, DDX24, DERA, DPM1, DPP8, DROSHA, DTL, DYNC1I2, EBNA1BP2, ECI2, EIF1B, EIF4A3, EMC7, ENY2, EPHX1, FABP5,
FAM8A1, FANCI, FAU, FBXO9, FN1, FRG1, FTH1, FTH1P5, FUCA1, GABARAPL3, GADD45A, GCH1, GHITM, GLRX, GLRX5, GLYR1, GNAS, GNG5, GNL2, GOLGA7, GOLGA8A, GRP, GSTM3, GYG1, H2BC12,
H3-3A, H3-3B, H4C3, HADHB, HLA-A, HMGB2, HMGN2, HMGN3, HOOK1, HOXC6, HPF1, HSD17B12, HSPB1, HYPK, IER3, IFRD1, IFT20, IFT25, IGF2BP2, IMMT, IRF3, ISCU, ITGB3BP, KARS1, KDSR,
KHDC4, KLHDC2, KRT18, LAMB1, LAP3, LAPTM4A, LEPROT, LRRC47, LSM1, LSM3, LY96, MAFF, MEA1, MFSD1, MKNK2, MRPL48, MRPS16, MTCH1, MYH10, MYL12A, MYL12B, NBPF14, NDUFA13, NDUFB1, NDUFB11,
NDUFB5, NDUFC1, NDUFS3, NDUFS6, NELFE, NETO2, NIBAN1, NIPA2, NOP53, NOSIP, NQO1, NUCKS1, NUP107, OAT, PABPC3, PACSIN2, PANK2, PDCD10, PDHB, PFKP, PHLDA2, PIGG, PIGP, PIN4, PITPNB,
PLS3, POLDIP2, POLR2L, POMP, POP5, PPP2R3C, PRNP, PSAP, PSMC5, PSME2, PTPRO, QARS, RAB13, RAB5IF, RAD51AP1, RAE1, RBM15, RBM22, RCN1, RFC4, RNASEH2A, RPL23A, RPL23AP7, RPL24, RPL27,
RPL32, RPL37, RPL41, RPLP1, RPN2, RPP40, RPS20, RPS24, RPS26, RPS27, RPS27L, RPS29, RPS3A, RPSA, RUVBL2, RWDD1, SARAF, SCNM1, SCRN1, SEM1, SF3B5, SHTN1, SLC25A5, SLIRP, SMG1P2,
SMS, SNAPC5, SNF8, SNRPA1, SNRPE, SNRPG, SPARC, SRD5A1, SRP19, STAT1, STAU1, STEAP1, SUB1, SULT1C4, TAF10, TALDO1, TAX1BP3, TBPL1, TCEAL4, TCF12, TIMM8B, TJP2, TMA7, TMEM258, TMSB10,
TMSB15A, TNNT1, TOP1, TOR1AIP2, TOR1B, TPBG, TPM1, TRIB1, TRMT5, TSC22D1, TSG101, TST, TTC19, TUBA1A, TUBA1C, TUBB2B, TUBB4B, TUBB6, TUFT1, TWIST1, TXN, UBE2A, UBR7, UCHL1, UCP2,
UFM1, UQCR11, UQCRQ, UROD, USP1, USP11, UTP14C, VBP1, VOPP1, VPS26A, VRK1, WASHC2C, WDR26, YME1L1, YPEL5, ZBED5, ZDHHC11, ZNF274, ZNF410, ZNG1A, ZWINT

Down-regulated or lower (304):
AARS1, ACTG1, AGPAT5, AHSA1, AMD1, APEX1, APIP, ARF1, ARL6IP1, ARPC5, ARPP19, ASNS, ASPM, ATF4, ATIC, ATP5F1B, ATP5MC2, AURKA, BAG2, BANF1, BASP1, BOP1, BRD7, BUB1B, BUB3,
BZW1, C19orf53, C1QBP, CACYBP, CAD, CALM2, CANX, CAPRIN1, CARHSP1, CBS, CBX1, CCNB1, CCNB2, CCNG1, CCT2, CCT3, CCT4, CCT5, CD320, CDC20, CDCA3, CDK1, CDK4, CENPA, CENPE,
CEP55, CERS2, CHORDC1, CITED2, CKAP5, CKS2, CLIC1, CLTC, CNIH1, CNN3, COPS7A, COX6B1, CS, CSRP1, CTPS1, CYC1, DAPK1, DBN1, DCLRE1A, DCTPP1, DDX1, DDX21, DHX15, DLGAP5, DNAJA1,
DNAJB1, DRG1, DYNLT1, ECT2, EDF1, EIF2S3, EIF3B, EIF3C, EIF3E, EIF3L, EIF4A1, EIF4A2, EIF4B, EIF4EBP1, ENO1, ENTREP3, EXOSC8, FAM171A1, FBN2, FDFT1, FKBP4, FNBP1, FNBP4, FXR1, G3BP1,
GARS1, GDI2, GJA1, GLO1, GNB1, GNL3, GOLM1, GPN1, GPX4, GTF3A, H1-10, H2AX, H2AZ1, HEATR1, HK1, HMMR, HNRNPA2B1, HNRNPC, HNRNPR, HSP90AA1, HSP90AB1, HSPA1A, HSPA5, HSPA8, HSPD1,
HSPE1, HYOU1, IARS1, IDH1, IDI1, IER2, ILF2, IMP3, INTS13, JAK1, KDM1A, KIF14, KIF20A, KPNA2, LDHA, LMNB1, LPCAT1, LSM2, LSM7, MACROH2A2, MAIP1, MAK16, MAN2A1, MANF, MAT2A,
MCM6, ME2, MGST3, MIF, MLF2, MLLT11, MMADHC, MPHOSPH10, MRPL15, MRPL17, MRPL3, MRPL42, MRPS18B, MSMO1, MSN, MT2A, MTCH2, MYC, NAE1, NARS1, NCKAP1, NDUFB4, NDUFV2, NME1, NME4,
NONO, NOP10, NPY1R, NUDT15, OAZ1, OLFML3, PABPC4, PARP2, PCBP1, PCDH7, PDE1A, PDIA3, PDIA4, PEBP1, PEDS1-UBE2V1, PGAM1, PHB2, PIMREG, PKP1, PLA2G4A, PLK1, PLVAP, POGK, POLR3K, PPA2,
PPIB, PPID, PPP1R14B, PRAME, PRC1, PRMT1, PRMT5, PRPS1, PSAT1, PSMA1, PSMA7, PSMD3, PTGES3, PTPRK, PTTG1, PUF60, RACK1, RAD23A, RAN, RANBP1, RARS1, RBBP4, RBM14, RBMX, RCC1,
RCN2, RDX, RHOA, RNF138, RPL10A, RPL13, RPL18A, RPL29, RPL3, RPL35, RPL6, RPL8, RPS16, RPS23, RPS25, RPS5, RPS7, RRS1, RSL1D1, RUBCNL, SAE1, SARS1, SCD, SELENOT, SERBP1,
SET, SFPQ, SGK1, SLC20A1, SLC25A3, SLC39A14, SLC7A5, SNRNP40, SNRPB, SNX3, SPAG5, SPAG7, SQLE, SRP9, SRPRB, SRSF2, SRSF3, SRSF6, SRSF9, SSB, SSR1, SSR2, SSRP1, ST13, STIP1,
TAGLN, TFRC, TIMM10, TIMM23, TIMP1, TKT, TMED10, TMEM109, TMEM97, TMX2, TPX2, TRIM44, TRMT112, TSLIG3A, TTLL12, TUBB, TXNDC5, UBE2C, UBE2D3, UBE2S, UCK2, UFC1, UQCRFS1, VCP, VDAC1,
XPOT, YARS1, YBX1, YWHAE
